Organism: Homo sapiens
Source: Harmonizome dataset Tahoe Therapeutics Tahoe 100M Perturbation Atlas
Set type: drug perturbation
Association: gene-drug perturbation associations by differential expression of gene following drug perturbation
Measurement: gene expression by RNA-seq

Increased expression (100):
GBE1, SPAG9, HSPA5, CXCL8, FNDC3B, ZFAND3, NAMPT, CHD1, CTNNA1, ADAM17, NEDD4L, CLIP4, TXNRD1, CLINT1, PPFIA1, ANKRD11, LINGO2, QKI, DYRK1A, VMP1, WAC, PTPN12, AKT3, SOD2, ATP13A3,
TSC22D2, MSN, ZNF292, CAMTA1, ABI1, GARS1, USP3, TBL1XR1, DSCAM, PNPLA8, TRIO, CDC73, ELL2, RNF145, PSME4, PSMD14, HIVEP2, EPS8, TFG, UBA6, OGA, ERO1A, AFDN, ABTB2, NGLY1,
BTAF1, SMG1, MATR3, CPEB2, KMT2E, RABGEF1, SBF2, CORO1C, FMNL2, GOLGA4, BHLHE40, CCNL1, ANXA5, NAV2, GNAI3, NCKAP1, TRIM33, TNKS, NBAS, FHIP1A, COPA, RLF, SREBF2, ARL15, NDRG1,
COG5, GLS2, MARK3, SNX9, NUP58, LRRFIP2, HUWE1, UBR5, CTNNB1, ICAM1, IGF2BP2, RTN4, PPP2R2A, RAB7A, MEMO1, MED13L, SLC39A11, PUM2, KMT2C, ZFAND6, SPTBN1, SLC25A26, ARRDC3, PIK3C3, AKAP13

Decreased expression (100):
- VIM (vimentin)
- NLGN1 (neuroligin 1)
- SERPINE2 (serpin family E member 2)
- RPS3 (ribosomal protein S3)
- GAPDH (glyceraldehyde-3-phosphate dehydrogenase)
- RPL35A (ribosomal protein L35a)
- MT2A (metallothionein 2A)
- FTL (ferritin light chain)
- TMSB10 (thymosin beta 10)
- NRG3 (neuregulin 3)
- PTMA (prothymosin alpha)
- HSP90AA1 (heat shock protein 90 alpha family class A member 1)
- IFI6 (interferon alpha inducible protein 6)
- RPS6 (ribosomal protein S6)
- RPLP1 (ribosomal protein lateral stalk subunit P1)
- AKAP12 (A-kinase anchoring protein 12)
- RPS8 (ribosomal protein S8)
- RPL37A (ribosomal protein L37a)
- RPLP2 (ribosomal protein lateral stalk subunit P2)
- B2M (beta-2-microglobulin)
- RPS12 (ribosomal protein S12)
- SERPINA3 (serpin family A member 3)
- RPL31 (ribosomal protein L31)
- RPL23 (ribosomal protein L23)
- IMMP2L (inner mitochondrial membrane peptidase subunit 2)
- SPARC (secreted protein acidic and cysteine rich)
- FRMD4A (FERM domain containing 4A)
- TPT1 (tumor protein, translationally-controlled 1)
- FN1 (fibronectin 1)
- RPS13 (ribosomal protein S13)
- RPL11 (ribosomal protein L11)
- HLA-B (major histocompatibility complex, class I, B)
- CCND1 (cyclin D1)
- S100A9 (S100 calcium binding protein A9)
- RPL34 (ribosomal protein L34)
- ENO1 (enolase 1)
- FHIT (fragile histidine triad diadenosine triphosphatase)
- RPS14 (ribosomal protein S14)
- RPS19 (ribosomal protein S19)
- CDH13 (cadherin 13)
- EHBP1 (EH domain binding protein 1)
- RPL38 (ribosomal protein L38)
- ANGPTL4 (angiopoietin like 4)
- RPS24 (ribosomal protein S24)
- TPI1 (triosephosphate isomerase 1)
- RPS29 (ribosomal protein S29)
- RPS27A (ribosomal protein S27a)
- RPS21 (ribosomal protein S21)
- RRBP1 (ribosome binding protein 1)
- RPL19 (ribosomal protein L19)
- HSP90B1 (heat shock protein 90 beta family member 1)
- AGAP1 (ArfGAP with GTPase domain, ankyrin repeat and PH domain 1)
- PFKFB4 (6-phosphofructo-2-kinase/fructose-2,6-biphosphatase 4)
- VDAC1 (voltage dependent anion channel 1)
- RPS16 (ribosomal protein S16)
- RPS23 (ribosomal protein S23)
- IFI16 (interferon gamma inducible protein 16)
- IFITM3 (interferon induced transmembrane protein 3)
- RPL12 (ribosomal protein L12)
- FOXP1 (forkhead box P1)
- RPL36A (ribosomal protein L36a)
- RACK1 (receptor for activated C kinase 1)
- PRAME (PRAME nuclear receptor transcriptional regulator)
- APOD (apolipoprotein D)
- ZMYND8 (zinc finger MYND-type containing 8)
- ACTG1 (actin gamma 1)
- RPL36 (ribosomal protein L36)
- RAD51B (RAD51 paralog B)
- EIF2AK2 (eukaryotic translation initiation factor 2 alpha kinase 2)
- TOB2 (transducer of ERBB2, 2)
- RPL9 (ribosomal protein L9)
- SQSTM1 (sequestosome 1)
- RPL27 (ribosomal protein L27)
- LITAF (lipopolysaccharide induced TNF factor)
- RPL32 (ribosomal protein L32)
- CENPF (centromere protein F)
- ST13 (ST13 Hsp70 interacting protein)
- YWHAB (tyrosine 3-monooxygenase/tryptophan 5-monooxygenase activation protein beta)
- MAML3 (mastermind like transcriptional coactivator 3)
- PARP14 (poly(ADP-ribose) polymerase family member 14)
- CBX3 (chromobox 3)
- RHOBTB3 (Rho related BTB domain containing 3)
- SP100 (SP100 nuclear body protein)
- RNF213 (ring finger protein 213)
- CALM1 (calmodulin 1)
- RPS17 (ribosomal protein S17)
- RPL26 (ribosomal protein L26)
- RPS25 (ribosomal protein S25)
- ZBTB20 (zinc finger and BTB domain containing 20)
- LGALS1 (galectin 1)
- TMTC2 (transmembrane O-mannosyltransferase targeting cadherins 2)
- KIAA1549L (KIAA1549 like)
- IFIH1 (interferon induced with helicase C domain 1)
- ARPC1B (actin related protein 2/3 complex subunit 1B)
- MT1X (metallothionein 1X)
- RPL37 (ribosomal protein L37)
- CDK6 (cyclin dependent kinase 6)
- CTSD (cathepsin D)
- RPL30 (ribosomal protein L30)
- MTHFD1L (methylenetetrahydrofolate dehydrogenase (NADP+ dependent) 1 like)

Gene list: Doxycycline (monohydrate)_SK-MEL-2
Doxycycline (monohydrate) perturbation in SK-MEL-2 cell line (Tahoe Therapeutics)
